PHA-00745360-4562
Homo sapiens, Harmonizome dataset CMAP Signatures of Differentially Expressed Genes for Small Molecules

Set type: small molecule perturbation
Association: gene-small molecule associations by differential expression of gene following small molecule perturbation
Measurement: gene expression by microarray

Increased expression (99):
- ALOX5 (arachidonate 5-lipoxygenase)
- APOE (apolipoprotein E)
- ARHGEF9 (Cdc42 guanine nucleotide exchange factor 9)
- ARPIN (actin related protein 2/3 complex inhibitor)
- ASAP3 (ArfGAP with SH3 domain, ankyrin repeat and PH domain 3)
- ATF6B (activating transcription factor 6 beta)
- BCCIP (BRCA2 and CDKN1A interacting protein)
- BCL2L10 (BCL2 like 10)
- BEX1 (brain expressed X-linked 1)
- C1orf116 (chromosome 1 open reading frame 116)
- CA5B (carbonic anhydrase 5B)
- CACNB1 (calcium voltage-gated channel auxiliary subunit beta 1)
- CDC14A (cell division cycle 14A)
- CDH6 (cadherin 6)
- CDK12 (cyclin dependent kinase 12)
- CEACAM7 (CEA cell adhesion molecule 7)
- CEP295 (centrosomal protein 295)
- CISH (cytokine inducible SH2 containing protein)
- CLCN6 (Cl-/H+ antiporter 6)
- CLTCL1 (clathrin heavy chain like 1)
- CXCR4 (C-X-C motif chemokine receptor 4)
- CYTH1 (cytohesin 1)
- DPF1 (double PHD fingers 1)
- DST (dystonin)
- EGFR (epidermal growth factor receptor)
- ENOX2 (ecto-NOX disulfide-thiol exchanger 2)
- FAM204A (family with sequence similarity 204 member A)
- FBXL15 (F-box and leucine rich repeat protein 15)
- FBXO31 (F-box protein 31)
- FBXW4P1 (F-box and WD repeat domain containing 4 pseudogene 1)
- FGF5 (fibroblast growth factor 5)
- FYB1 (FYN binding protein 1)
- FZR1 (fizzy and cell division cycle 20 related 1)
- GLP1R (glucagon like peptide 1 receptor)
- GLRA1 (glycine receptor alpha 1)
- GPNMB (glycoprotein nmb)
- GPR19 (G protein-coupled receptor 19)
- GRAMD1C (GRAM domain containing 1C)
- GREB1L (GREB1 like retinoic acid receptor coactivator)
- GSK3A (glycogen synthase kinase 3 alpha)
- HIC2 (HIC ZBTB transcriptional repressor 2)
- HOMER3 (homer scaffold protein 3)
- HOXB2 (homeobox B2)
- IFNA14 (interferon alpha 14)
- IL18R1 (interleukin 18 receptor 1)
- IL20RA (interleukin 20 receptor subunit alpha)
- ING4 (inhibitor of growth family member 4)
- LEPROT (leptin receptor overlapping transcript)
- LOC100294391
- LRP4 (LDL receptor related protein 4)
- LRRC40 (leucine rich repeat containing 40)
- LY96 (lymphocyte antigen 96)
- MUC7 (mucin 7, secreted)
- NKTR (natural killer cell triggering receptor)
- NLE1 (notchless homolog 1)
- NUDT4 (nudix hydrolase 4)
- NUP54 (nucleoporin 54)
- PCDHB3 (protocadherin beta 3)
- PDGFRA (platelet derived growth factor receptor alpha)
- PHEX (phosphate regulating endopeptidase X-linked)
- PLCH1 (phospholipase C eta 1)
- POU2F2 (POU class 2 homeobox 2)
- PPIL2 (peptidylprolyl isomerase like 2)
- PRKCI (protein kinase C iota)
- PRPH (peripherin)
- PTPN12 (protein tyrosine phosphatase non-receptor type 12)
- RAB31 (RAB31, member RAS oncogene family)
- RAPGEFL1 (Rap guanine nucleotide exchange factor like 1)
- RECQL5 (RecQ like helicase 5)
- RGS12 (regulator of G protein signaling 12)
- RND1 (Rho family GTPase 1)
- RPL10L (ribosomal protein L10 like)
- SCARB1 (scavenger receptor class B member 1)
- SCN11A (sodium voltage-gated channel alpha subunit 11)
- SERPINA1 (serpin family A member 1)
- SH2D1A (SH2 domain containing 1A)
- SIRT5 (sirtuin 5)
- SLC16A3 (solute carrier family 16 member 3)
- SLC16A7 (solute carrier family 16 member 7)
- SLC24A3 (solute carrier family 24 member 3)
- SLC25A37 (solute carrier family 25 member 37)
- SOD2 (superoxide dismutase 2)
- SRSF1 (serine and arginine rich splicing factor 1)
- STAT6 (signal transducer and activator of transcription 6)
- STK24 (serine/threonine kinase 24)
- TLN2 (talin 2)
- TNIK (TRAF2 and NCK interacting kinase)
- TPP1 (tripeptidyl peptidase 1)
- TRMT44 (tRNA methyltransferase 44 homolog)
- TTLL7 (tubulin tyrosine ligase like 7)
- UGCG (UDP-glucose ceramide glucosyltransferase)
- WAPL (WAPL cohesin release factor)
- WIZ (WIZ zinc finger)
- YIF1B (Yip1 interacting factor homolog B, membrane trafficking protein)
- ZFP64 (ZFP64 zinc finger protein)
- ZHX3 (zinc fingers and homeoboxes 3)
- ZNF280B (zinc finger protein 280B)
- ZNF589 (zinc finger protein 589)
- ZNF675 (zinc finger protein 675)

Decreased expression (99):
- CCDC85C (coiled-coil domain containing 85C)
- GDAP1 (ganglioside induced differentiation associated protein 1)
- KCTD7 (potassium channel tetramerization domain containing 7)
- HSD17B14 (hydroxysteroid 17-beta dehydrogenase 14)
- WDR33 (WD repeat domain 33)
- DGCR11 (DiGeorge syndrome critical region gene 11)
- THRAP3 (thyroid hormone receptor associated protein 3)
- ZNF510 (zinc finger protein 510)
- RAPSN (receptor associated protein of the synapse)
- MTMR11 (myotubularin related protein 11)
- FBRS (fibrosin)
- GABRB2 (gamma-aminobutyric acid type A receptor subunit beta2)
- NAG18
- PHLDA3 (pleckstrin homology like domain family A member 3)
- MTA2 (metastasis associated 1 family member 2)
- RBFOX1 (RNA binding fox-1 homolog 1)
- CPED1 (cadherin like and PC-esterase domain containing 1)
- LOC729164
- TAF5L (TATA-box binding protein associated factor 5 like)
- TRPC5 (transient receptor potential cation channel subfamily C member 5)
- TIAM2 (TIAM Rac1 associated GEF 2)
- SPTLC3 (serine palmitoyltransferase long chain base subunit 3)
- RFPL1S (RFPL1 antisense RNA 1)
- H4C4 (H4 clustered histone 4)
- MXRA8 (matrix remodeling associated 8)
- CYP2R1 (cytochrome P450 family 2 subfamily R member 1)
- SPACA9 (sperm acrosome associated 9)
- KRT86 (keratin 86)
- LAX1 (lymphocyte transmembrane adaptor 1)
- RPRM (reprimo, TP53 dependent G2 arrest mediator homolog)
- ENO3 (enolase 3)
- PLEKHF1 (pleckstrin homology and FYVE domain containing 1)
- IL15RA (interleukin 15 receptor subunit alpha)
- LSM14B (LSM family member 14B)
- SLC12A9 (solute carrier family 12 member 9)
- ZNF214 (zinc finger protein 214)
- PGPEP1 (pyroglutamyl-peptidase I)
- SEC14L2 (SEC14 like lipid binding 2)
- ACBD4 (acyl-CoA binding domain containing 4)
- UNC93B1 (unc-93B1 regulator of TLR signaling)
- BTF3P12 (basic transcription factor 3 pseudogene 12)
- IFT140 (intraflagellar transport 140)
- CCDC106 (coiled-coil domain containing 106)
- FLRT3 (fibronectin leucine rich transmembrane protein 3)
- IRF1 (interferon regulatory factor 1)
- GIT1 (GIT ArfGAP 1)
- HOXC4 (homeobox C4)
- PTPN14 (protein tyrosine phosphatase non-receptor type 14)
- SLC44A1 (solute carrier family 44 member 1)
- STAB2 (stabilin 2)
- H2AC15 (H2A clustered histone 15)
- RNF122 (ring finger protein 122)
- SOX12 (SRY-box transcription factor 12)
- CMKLR2 (chemerin chemokine-like receptor 2)
- MT1M (metallothionein 1M)
- SAYSD1 (SAYSVFN motif domain containing 1)
- PDE12 (phosphodiesterase 12)
- EEF2KMT (eukaryotic elongation factor 2 lysine methyltransferase)
- MYO1F (myosin IF)
- MNMIP1 (manchette microtubule inner protein 1)
- MDFI (MyoD family inhibitor)
- KIFC3 (kinesin family member C3)
- SUV39H2 (SUV39H2 histone lysine methyltransferase)
- ZNF778 (zinc finger protein 778)
- ATAT1 (alpha tubulin acetyltransferase 1)
- PRSS53 (serine protease 53)
- SMR3A (submaxillary gland androgen regulated protein 3A)
- PDE8B (phosphodiesterase 8B)
- TENM1 (teneurin transmembrane protein 1)
- WNT10B (Wnt family member 10B)
- CPNE7 (copine 7)
- INCENP (inner centromere protein)
- ADAM2 (ADAM metallopeptidase domain 2)
- NT5DC3 (5'-nucleotidase domain containing 3)
- CAMKMT (calmodulin-lysine N-methyltransferase)
- SH2D4A (SH2 domain containing 4A)
- KLHL28 (kelch like family member 28)
- PLAC8 (placenta associated 8)
- MAST3 (microtubule associated serine/threonine kinase 3)
- DBR1 (debranching RNA lariats 1)
- CDH10 (cadherin 10)
- SAMD9 (sterile alpha motif domain containing 9)
- TTLL1 (TTL family tubulin polyglutamylase complex subunit L1)
- CLDN11 (claudin 11)
- INF2 (inverted formin 2)
- CD101 (CD101 molecule)
- CDKL3 (cyclin dependent kinase like 3)
- IRF2BP1 (interferon regulatory factor 2 binding protein 1)
- KRT31 (keratin 31)
- KRT8P12 (keratin 8 pseudogene 12)
- SULT2B1 (sulfotransferase family 2B member 1)
- NOCT (nocturnin)
- CYP7B1 (cytochrome P450 family 7 subfamily B member 1)
- LATS1 (large tumor suppressor kinase 1)
- NDRG4 (NDRG family member 4)
- FBXW7 (F-box and WD repeat domain containing 7)
- RGCC (regulator of cell cycle)
- HPR (haptoglobin-related protein)
- GPRIN2 (G protein regulated inducer of neurite outgrowth 2)
